# AZD-8055

Organism: Homo sapiens
Source: Enrichr library LINCS L1000 Chem Pert Consensus Sigs
Set type: genes differentially expressed after treatment with a drug or compound
Resource: https://maayanlab.cloud/sigcom-lincs/#/Download

Up-regulated or higher (243):
EIF3L, EIF4A2, TGIF1, SYT17, NOP53, SMAD3, ITGA3, HAUS4, AKT3, TMCO6, AMIGO2, PROM1, TRIOBP, CYTH1, DALRD3, IMPDH2, ABCA1, MARCKS, NPIPB3, PPP2R5C, ZNF217, GOLGA8H, CCNG2, ACTA2, F2R,
BRD8, RIN2, CIRBP, PDGFD, CALCOCO1, MTMR11, RPS8, LAMC2, WSB1, MFGE8, KIF13B, NPIPA1, EFEMP1, TARBP1, SPATA20, EIF2S3, CAMK2N1, ZNF83, RPS4Y1, COQ8A, TSPAN4, LRP10, SPSB3, IRS2, ERBB2,
STX1A, TPP1, CCN2, DKK1, TGFB1I1, WDR13, RPS9, CEP57, ZNF277, MAFF, RPL10A, CLEC2B, EIF3F, MARF1, MYOF, AMOTL2, SERPINE1, ERBB3, DGLUCY, ID4, VAT1, COL4A2, DAAM1, IL1B, KLHDC2,
BNIP3L, CEP68, IGF1R, SPOCK1, SLC25A6, AHNAK, POLD4, AHNAK2, MXI1, KLHL24, EIF3E, HSD17B11, MGAT4B, UBXN1, CSNK1E, EFNA1, TFPI2, EIF4B, FOXN3, LTA4H, KLF6, MYH9, EIF3H, MGLL, PGLS,
LXN, RGS10, ZNF33B, DEPP1, EGR3, PLAU, FXR1, PLAT, EDN1, ORAI3, DAPK1, KLF7, JMJD1C, IGBP1, PSIP1, PGGHG, CCDC28A, HDAC5, POLR1D, SLC24A1, NBR1, THBS3, MET, ATP5MC2, SPRY2,
EIF3D, GCC2, RNF44, APEX1, PIM1, EIF2D, MYC, NSA2, MARCKSL1, SLC75A1, RNMT, OSBPL1A, CAMLG, COL4A1, PTCH1, DUSP6, TPM1, HNMT, MNT, TXNIP, CDK5RAP3, PABPC3, WDTC1, IER3, FOXO4,
HBP1, PHF3, HMGA2, IGF2BP2, ABCC3, LAMA4, GPR137B, TFPI, CDK19, PLSCR3, PNMA2, KCNN4, CTSF, SOS2, MACF1, SORL1, SOX4, GALC, GOLGA8A, ITGB4, ITPR3, ADGRG6, ATP9A, PCMTD2, EEF2,
HDAC6, SORBS3, SPRY1, RPS25, WEE1, RPL36, CCN1, PILRB, LETMD1, CST1, PNRC1, JAG1, IRS1, SLC35E2B, AMDHD2, PMPCB, RAP1GAP2, F2RL1, DUSP4, RPL29, RSL1D1, RPL26, CD55, CRIP1, PLEKHA5,
NONO, EGFR, RPS6KA5, ETHE1, TSC2, CTDSP1, ITGB5, RALGDS, PAN2, EMP1, WDR45, TM4SF1, NT5E, LGALS3, OXA1L, ANXA4, TNS3, ALDH1A3, RBMX, NPDC1, HMGA1, COL18A1, VPS51, RFTN1, CDKN1B,
PABPC4, RPL14, CDK7, BTF3, RPL35A, NAP1L1, MTA1, PHB2, HSD17B2, TNFSF10, SYF2, INHBA, TUBA1A, GRN, TRIB1, NPM1, C2CD5, PIGP

Down-regulated or lower (240):
AACS, ABAT, ABCB6, ABCG2, ACACA, ACAT2, ACSL3, ADI1, AGT, AK4, AKR1B10, AKR1C1, AKR1C2, AKR1C3, ALDOC, AMD1, AMMECR1, ARG2, ARMCX3, ARPC5L, ASNS, ASS1, ATF3, ATG101, ATG4A,
ATP1B3, ATP5MC3, ATP6V0B, BAG2, BAG3, BLNK, BNIP3, BTG3, CCDC86, CCL19, CCND3, CDC25A, CDC6, CDH1, CDKN1A, CEBPG, CENPX, CHAC1, CHORDC1, CIAPIN1, CKS2, CLGN, CLIC2, CLU, COPS3,
CSRP2, CSTA, CTSZ, CXCL13, CXCL9, CYB5A, CYCS, CYP1B1, CYP4B1, CYP51A1, DBI, DCXR, DDIT4, DDX39A, DEF8, DHCR24, DHCR7, DNAJA1, DNAJB1, EBP, EED, EIF4EBP1, ELOVL6, EPHX1, FABP1,
FADS1, FADS2, FAM162A, FASN, FDFT1, FDPS, FDX1, FKBP14, FOLR1, G6PD, GATAD2A, GCH1, GCLM, GLIPR1, GLRX2, GOT1, GPC1, GSTA1, GSTM3, GTF2A2, HAT1, HGD, HIGD1A, HILPDA, HMGCR,
HMGCS1, HMGN5, HMOX1, HSPA14, HSPA1A, HSPA4L, HSPA5, HSPB8, HSPE1, HSPH1, IDH1, IDH3A, IDI1, IGFBP2, IGFBP5, IL13RA2, IL1RN, INSIG1, ITGAE, JMJD6, KCNK3, KIAA0232, KPNA2, KRT10, KRT13,
LCP1, LMO4, LRRC59, LSM1, LTF, MAP2K6, ME1, MFAP4, MLLT11, MMP12, MOCOS, MPC1, MRPL42, MSMO1, MYBL2, MYCBP, NAT1, NDUFS6, NEFH, NME1, NQO1, NSDHL, NSF, NUP58, ODC1,
P4HA1, P4HA2, PAK1IP1, PCDH9, PCK2, PCP4, PDIA3, PDSS1, PEA15, PELO, PEX3, PFN2, PGAM1, PGD, PHGDH, PIK3R3, PIR, PLA2G2A, PLOD2, PNO1, PNP, PPIF, PPP1R3C, PRDX2, PSAT1,
PSMD12, PSMD14, PSPH, PTGDS, PTP4A1, PTS, QPRT, RAB5IF, RAD51C, RCAN2, RDH11, RIT1, RNF6, ROBO1, RRS1, S100A4, SAR1B, SC5D, SCARB1, SCD, SCML1, SDC2, SDF2L1, SEC13, SEC24D,
SELENOT, SERP1, SESN1, SIAH2, SKP2, SLC31A1, SLC35B1, SLC3A2, SLC7A11, SLC7A5, SMCO4, SNRNP25, SNRPA1, SORD, SPTSSA, SQLE, SRPRB, SSR1, SSX2IP, ST7, STXBP6, TAP1, TDG, TDO2, TFRC,
TIGAR, TIMM17A, TMEM70, TMT1A, TPD52L1, TRIAP1, TRIM16, TSLIG3A, TSPAN13, TUBG1, UBE2V2, UCHL3, VBP1, XPOT, ZNF274
